BRD-A23637604_oxymetholone_VCAP_24.0_h_10.0_um
Homo sapiens, Harmonizome dataset LINCS L1000 CMAP Signatures of Differentially Expressed Genes for Small Molecules

Set type: small molecule perturbation
Association: gene-small molecule associations by differential expression of gene following small molecule perturbation
Measurement: gene expression by L1000 assay

Increased expression (152):
1060P11.3, ABAT, ABHD3, ACLY, ACOT9, ACSL3, ALDH1A3, ANO1, ANPEP, ANXA5, APOD, AREG, ARF4, ARFIP2, ARHGEF18, ARMCX3, ATF5, ATP2A3, ATP6V0E1, ATP6V1D, ATP6V1G1, AZGP1, BCAS1, BIK, BNIP3,
CAP1, CARMIL1, CCN2, CDKN1A, CIB1, COPB1, COPB2, CORO1B, CREB3L1, CUX2, CYP1B1, DDIT4, DERL2, DNAJC10, DYNLRB1, EAF2, EIF2AK3, ELAPOR1, ENTREP1, ERGIC2, ETNK1, FABP4, FAM114A1, FKBP1B, FOXJ3,
FOXO4, GABARAPL2, GALNT6, GLRX, GOLGB1, GOLT1B, HES1, HGD, HOMER2, HPCAL1, HSPA2, ICAM3, IDI1, INPP1, IRF7, ISG20, JCHAIN, KDELR3, KLK2, LDLR, LGMN, LHFPL2, LTF, MAGED1, MAPK6,
MICAL2, MIR22HG, MSMB, MT1E, MT1F, MT1G, MT1H, MT1HL1, MT1M, MT1X, NANS, NAT1, NEU1, NFKBIA, NKX3-1, NRN1, OAT, ORMDL2, P4HA1, PDLIM5, PGM3, PHF1, PMEPA1, POLD4, PPP2R3C,
PRSS8, RAB4A, RAP1GAP, RCAN1, RETREG1, RHOC, RNASE1, RNF103, SAR1B, SAT1, SC5D, SCAND1, SCGB1D2, SCGB2A1, SCGB2A2, SEC14L2, SEC22B, SEC24C, SEC62, SEL1L, SERINC5, SERPINA3, SERPINA5, SHANK2, SLC26A2,
SLC2A10, SLC35F2, SLC44A4, SNAP23, SOAT1, SOX9, SPDEF, SPOCK1, SRP54, TF, TFF3, TIPARP, TM9SF2, TMED9, TMEM41B, TOX3, TPM1, TPP1, TRPM4, TUBB2A, WBP1L, WIPI1, XBP1, YIPF1, YIPF6,
ZBTB18, ZFAND6

Decreased expression (250):
LTA4H, SMC2, POLD1, MCAM, DSG2, ZEB2, GABRE, PFKM, ESPL1, HOPX, KIF11, TKT, TIMELESS, PSAT1, DTL, NUSAP1, STMN1, MAP3K5, WNT5A, ST7, SERBP1, SNRPA, RPL22, MID1IP1, PTGER4,
PSIP1, IL1RN, KIF18B, MTHFD1, CDC25B, UNG, UBE2C, TTK, RPL31, KCTD12, TMEM109, USP13, TUBB, PABPC4, RUVBL2, GPI, MCM3, ASF1B, PRC1, LAMP5, PRKDC, KIF4A, HJURP, SEPTIN11, CHEK2,
SERPINI1, FBL, OIP5, MRPS27, MCM6, TOMM20, FEN1, ADGRE5, EFEMP1, LIG1, CDT1, ID4, S100A8, CDC20, TACC3, MSLN, SKP2, DLGAP5, TFPI, RAD51, HMGB2, CKS1B, RRM2, PLK2, LAMA4,
NCAPG2, ZWINT, NPM1, NAP1L1, BUB1, MRPL12, CSE1L, HADH, FAM216A, GGH, PCLAF, PRKACB, TRIM28, MGP, CEP55, CTPS1, MTA1, CDCA4, CLU, LMNB2, TRIP13, LGALS4, KIF23, MAD2L1, GINS2,
PA2G4, PTTG1, CDC25A, SMC4, FXYD5, DEPTOR, TRIP6, SRSF7, IGFBP3, TP53, MRPS2, GTSE1, TPX2, MYBL1, OPN3, TRIB1, EZH2, KIF15, HDDC2, RAD54L, ANP32E, CCNA2, LDHB, MCM4, TARBP1,
PRSS21, TNFRSF11B, ACSL1, NME1, MYC, WASF1, BCL11A, HSPD1, MCM2, CCDC85B, CDC7, VSNL1, P3H2, ORC6, CDC45, EMX2, C1QBP, FAM13A, ASS1, PBK, MELK, TMPO, CITED2, ENC1, RRS1,
SMARCD3, KIF20A, ENPP2, ASPM, NHP2, MKI67, OXCT1, PDGFRA, CDK1, BZW2, DUT, MCM10, TROAP, FOXM1, PUS7, RCC1, POLR2I, PSMB9, CDK4, MCM5, GSTM3, PRR7, TK1, RNASEH2A, NEK2,
MYBL2, WDR12, H2AX, MAOA, CCL19, RANBP1, CTSC, FERMT1, NRGN, IMPA2, CENPE, RACGAP1, IFRD2, BIRC5, ATP8A1, BTN3A2, BRCA1, ADISSP, DHFR, TOP2A, DPYD, HMMR, KIF2C, EXO1, LY6E,
NCAPH, DSCC1, CENPU, CDCA8, RGS5, CCNB2, TRAP1, TYMS, PLK1, LMNB1, PHGDH, MCM7, F12, PAICS, MET, BCHE, PKMYT1, PCNA, PNP, NOP56, RFC3, RFC5, SUV39H1, CENPF, HPRT1,
BOP1, PSMB8, TMEM158, LDB2, NREP, PRDX2, PLK4, FANCG, CDKN3, HLA-DQA1, TMEM97, RSL1D1, HLA-DQB1, GINS1, HEATR1, RGS2, H2AZ1, IMPDH2, AUNIP, POLR1E, NMU, KCNJ2, ATAD2, S100A9, FANCI
